Pemetrexed_NCI-H1573
Homo sapiens, Harmonizome dataset Tahoe Therapeutics Tahoe 100M Perturbation Atlas

Pemetrexed perturbation in NCI-H1573 cell line (Tahoe Therapeutics)

Set type: drug perturbation
Association: gene-drug perturbation associations by differential expression of gene following drug perturbation
Measurement: gene expression by RNA-seq

Increased expression (100):
FAM13A, MYH9, NAMPT, CES1, ARRDC3, PLEC, NGLY1, ARGLU1, CAMTA1, SOD2, SMAD3, HNRNPU, SEMA4B, LAMB3, HYOU1, ZC3H11A, GCLC, OGA, PGK1, HNRNPA1, PPP1R15A, LAMC2, HOOK2, KDM3A, CANX,
TBC1D22A, YEATS2, FHIP1A, ANO6, PPP6R3, SLC6A6, DDX6, TNIP1, RPL4, ADAM17, NDE1, TXNRD1, KANSL1, MKI67, RUNX1, ACIN1, ZFC3H1, PTPRJ, EIF4B, GPAT3, CASC3, HDLBP, BHLHE40, KDM6A, KLC1,
UBE2O, NCKAP1, MARF1, MYO1B, MGAT5, ANKRD10, MAP3K4, TPD52, MATR3, GIGYF2, USP9X, PPP2R2C, BTAF1, ATP13A3, HSPA8, DDX17, UBR4, EGLN1, TOP1, AGO2, DDX3X, DYNC1H1, BRWD3, GNPDA1, FNIP1,
ELL2, SUCO, LANCL2, HAPSTR1, TMEM165, UBR5, NPM1, CAB39, GPBP1L1, PDIA4, PUM2, RNF145, SRSF5, NFE2L1, ADGRA3, ERRFI1, ATG16L1, PHC3, NUP58, PRELID2, OGT, CTTN, DIDO1, YY1AP1, RAD21

Decreased expression (100):
- GAPDH (glyceraldehyde-3-phosphate dehydrogenase)
- TMSB10 (thymosin beta 10)
- EGFR (epidermal growth factor receptor)
- ACTG1 (actin gamma 1)
- EGR1 (early growth response 1)
- S100A10 (S100 calcium binding protein A10)
- MT2A (metallothionein 2A)
- FTL (ferritin light chain)
- INTS6 (integrator complex subunit 6)
- RPL35A (ribosomal protein L35a)
- PTMA (prothymosin alpha)
- NDRG1 (N-myc downstream regulated 1)
- CEACAM6 (CEA cell adhesion molecule 6)
- TPT1 (tumor protein, translationally-controlled 1)
- CD55 (CD55 molecule (Cromer blood group))
- CST3 (cystatin C)
- CAV1 (caveolin 1)
- RPLP1 (ribosomal protein lateral stalk subunit P1)
- HSP90B1 (heat shock protein 90 beta family member 1)
- CEACAM5 (CEA cell adhesion molecule 5)
- SEC61G (SEC61 translocon subunit gamma)
- ANXA2 (annexin A2)
- RPS25 (ribosomal protein S25)
- ARIH1 (ariadne RBR E3 ubiquitin protein ligase 1)
- ASPH (aspartate beta-hydroxylase)
- RPS8 (ribosomal protein S8)
- CXCL8 (C-X-C motif chemokine ligand 8)
- THSD4 (thrombospondin type 1 domain containing 4)
- RPS6 (ribosomal protein S6)
- RPL31 (ribosomal protein L31)
- ANKRD12 (ankyrin repeat domain 12)
- PTPRM (protein tyrosine phosphatase receptor type M)
- PKM (pyruvate kinase M1/2)
- GPRC5A (G protein-coupled receptor class C group 5 member A)
- PDLIM5 (PDZ and LIM domain 5)
- NABP1 (nucleic acid binding protein 1)
- PHLDA1 (pleckstrin homology like domain family A member 1)
- RPL34 (ribosomal protein L34)
- ZSWIM6 (zinc finger SWIM-type containing 6)
- SEMA3C (semaphorin 3C)
- RPS23 (ribosomal protein S23)
- FBXO11 (F-box protein 11)
- HSP90AA1 (heat shock protein 90 alpha family class A member 1)
- LOC112694756 (uncharaterized LOC112694756)
- RPL37A (ribosomal protein L37a)
- EIF1 (eukaryotic translation initiation factor 1)
- POTEF (POTE ankyrin domain family member F)
- CALM1 (calmodulin 1)
- MYO1E (myosin IE)
- IFI6 (interferon alpha inducible protein 6)
- PITPNC1 (phosphatidylinositol transfer protein cytoplasmic 1)
- SLC38A2 (solute carrier family 38 member 2)
- STC1 (stanniocalcin 1)
- CAV2 (caveolin 2)
- B2M (beta-2-microglobulin)
- LDHA (lactate dehydrogenase A)
- PDIA3 (protein disulfide isomerase family A member 3)
- ENO1 (enolase 1)
- AREG (amphiregulin)
- WASF2 (WASP family member 2)
- PHLDB2 (pleckstrin homology like domain family B member 2)
- RPS29 (ribosomal protein S29)
- IER3 (immediate early response 3)
- RPS24 (ribosomal protein S24)
- SLC38A1 (solute carrier family 38 member 1)
- SCEL (sciellin)
- S100P (S100 calcium binding protein P)
- KRT7 (keratin 7)
- CPE (carboxypeptidase E)
- S100A9 (S100 calcium binding protein A9)
- IGFBP3 (insulin like growth factor binding protein 3)
- RAB7A (RAB7A, member RAS oncogene family)
- LOC102724023 (glutamine amidotransferase class 1 domain containing 3B)
- MCL1 (MCL1 apoptosis regulator, BCL2 family member)
- RPS27A (ribosomal protein S27a)
- RPL37 (ribosomal protein L37)
- CUX1 (cut like homeobox 1)
- PATJ (PATJ crumbs cell polarity complex component)
- RPL30 (ribosomal protein L30)
- VMP1 (vacuole membrane protein 1)
- BPTF (bromodomain PHD finger transcription factor)
- HERC4 (HECT and RLD domain containing E3 ubiquitin protein ligase 4)
- CCND1 (cyclin D1)
- VCL (vinculin)
- FTH1 (ferritin heavy chain 1)
- MYOF (myoferlin)
- S100A6 (S100 calcium binding protein A6)
- RPL8 (ribosomal protein L8)
- PDE4D (phosphodiesterase 4D)
- ATP1B1 (ATPase Na+/K+ transporting subunit beta 1)
- HLA-B (major histocompatibility complex, class I, B)
- BLZF1 (basic leucine zipper nuclear factor 1)
- GNAS (GNAS complex locus)
- SLC25A37 (solute carrier family 25 member 37)
- S100A11 (S100 calcium binding protein A11)
- HMGA1 (high mobility group AT-hook 1)
- FUS (FUS DNA/RNA binding protein)
- RPS13 (ribosomal protein S13)
- RPS3 (ribosomal protein S3)
- BTG1 (BTG anti-proliferation factor 1)
